Organism: Homo sapiens
Source: MSigDB 2026.2.Hs, computational perturbation signatures

Members (80):
- ACSL5 (acyl-CoA synthetase long chain family member 5)
- APOBR (apolipoprotein B receptor)
- ARHGAP30 (Rho GTPase activating protein 30)
- ARHGAP45 (Rho GTPase activating protein 45)
- ARHGDIB (Rho GDP dissociation inhibitor beta)
- ARL11 (ARF like GTPase 11)
- BATF (basic leucine zipper ATF-like transcription factor)
- BIN2 (bridging integrator 2)
- BLNK (B cell linker)
- CCDC69 (coiled-coil domain containing 69)
- CCDC88C (coiled-coil and HOOK domain protein 88C)
- CD48 (CD48 molecule)
- CD86 (CD86 molecule)
- CSF2RB (colony stimulating factor 2 receptor subunit beta)
- DAPP1 (dual adaptor of phosphotyrosine and 3-phosphoinositides 1)
- DEF6 (DEF6 guanine nucleotide exchange factor)
- DENND1C (DENN domain containing 1C)
- DOCK8 (dedicator of cytokinesis 8)
- DPEP2 (dipeptidase 2)
- EAF2 (ELL associated factor 2)
- ELF1 (E74 like ETS transcription factor 1)
- ELL (elongation factor for RNA polymerase II)
- ERP27 (endoplasmic reticulum protein 27)
- FGD2 (FYVE, RhoGEF and PH domain containing 2)
- FGD3 (FYVE, RhoGEF and PH domain containing 3)
- GIMAP2 (GTPase, IMAP family member 2)
- GMIP (GEM interacting protein)
- GPR18 (G protein-coupled receptor 18)
- GRK2 (G protein-coupled receptor kinase 2)
- HCLS1 (hematopoietic cell-specific Lyn substrate 1)
- HLA-DRA (major histocompatibility complex, class II, DR alpha)
- HSH2D (hematopoietic SH2 domain containing)
- ICAM3 (intercellular adhesion molecule 3)
- IL16 (interleukin 16)
- IL2RG (interleukin 2 receptor subunit gamma)
- IL9R (interleukin 9 receptor)
- INPP5D (inositol polyphosphate-5-phosphatase D)
- ITGB7 (integrin subunit beta 7)
- JAML (junction adhesion molecule like)
- KIAA0040 (KIAA0040)
- KLHL6 (kelch like family member 6)
- LCP1 (lymphocyte cytosolic protein 1)
- LRCH4 (leucine rich repeats and calponin homology domain containing 4)
- MBP (myelin basic protein)
- MYC (MYC proto-oncogene, bHLH transcription factor)
- MZB1 (marginal zone B and B1 cell specific protein)
- NBEAL2 (neurobeachin like 2)
- NCF1 (neutrophil cytosolic factor 1)
- NCF4 (neutrophil cytosolic factor 4)
- NGLY1 (N-glycanase 1)
- OSTF1 (osteoclast stimulating factor 1)
- PLCG2 (phospholipase C gamma 2)
- PLEKHF2 (pleckstrin homology and FYVE domain containing 2)
- PRKCD (protein kinase C delta)
- PRMT2IP (PRMT2 interacting protein)
- PSD4 (pleckstrin and Sec7 domain containing 4)
- PTAFR (platelet activating factor receptor)
- PTK2B (protein tyrosine kinase 2 beta)
- PTPN6 (protein tyrosine phosphatase non-receptor type 6)
- RGS1 (regulator of G protein signaling 1)
- RHOH (ras homolog family member H)
- RPS6KA1 (ribosomal protein S6 kinase A1)
- SASH3 (SAM and SH3 domain containing 3)
- SEMA4A (semaphorin 4A)
- SH3BP1 (SH3 domain binding protein 1)
- SIDT1 (SID1 transmembrane family member 1)
- STAT6 (signal transducer and activator of transcription 6)
- STXBP2 (syntaxin binding protein 2)
- SYK (spleen associated tyrosine kinase)
- TAGAP (T cell activation RhoGTPase activating protein)
- TAOK3 (TAO kinase 3)
- TMC6 (transmembrane channel like 6)
- TMC8 (transmembrane channel like 8)
- TPT1 (tumor protein, translationally-controlled 1)
- TRABD (TraB domain containing)
- TRAF3IP3 (TRAF3 interacting protein 3)
- TREML2 (triggering receptor expressed on myeloid cells like 2)
- VAMP8 (vesicle associated membrane protein 8)
- ZFP36L2 (ZFP36 like 2 zinc finger CCCH-type)
- ZNF296 (zinc finger protein 296)

Gene list: GENES_CORRELATED_WITH_DNM2_DEPENDENCY
Genes correlated with the sensitivity to CRISPR knockdown of gene DNM2. The procedure to generate this gene set is as follows: we began by generating a CRISPR sensitivity vector using the negative relative cell viability readouts from the DepMap CRISPR screen (release 25Q3, Broad Institute) for gene DNM2. We aligned this dependency data with DepMap global mRNA expression data (CCLE mRNA, release 25Q3), retaining only the 1,106 cell lines present in both datasets. The overlapping samples were randomly partitioned into a Training Set (66%) and a Test Set (34%). Using an information-theoretic association metric, we quantified the association between the CRISPR dependency target and the mRNA expression of every gene in the training set. This process ranked genes based on how closely their expression aligned with the specific gene DNM2 CRISPR dependency. Subsequently, we performed a gene set optimization procedure. Using varying numbers of the top-ranked genes we constructed candidate gene signatures. We then computed the association of their ssGSEA-derived enrichment scores against the CRISPR target, and identified the gene set size that maximized the association score in the training data. This procedure defined the final genetic perturbation-based gene set for gene DNM2. Finally, we validated the gene set against the target in the test set to ensure it exceeded a minimum association threshold (0.20).
